Compound: metoclopramide
Species: Homo sapiens
Database: DSigDB
Evidence: expression signature from Connectivity Map microarrays

Down in HL60 cells (89):
ZNF652, ZC3H7B, FUS, GNL3L, STIP1, NXT2, HNRNPH1, DDX3X, PLPBP, MPHOSPH8, ZNF721, EDEM3, ITGA4, MYDGF, BST2, ATM, YWHAZ, ERLIN1, HNRNPH3, GOLGA4, HNRNPC, ATP8B1, H1-2, LAMP1, VAMP3,
NBPF10, SDF2L1, LOC100653061, NPIPB3, ZNF91, CD46, GLUL, LOC613037, NPIPB5, WSB1, RIOK3, NDUFA10, NBPF9, SDHC, HELLS, NPIPB11, GINS4, EZR, GUSBP3, N4BP2L2, MAT2A, CHD1L, API5, RRM1, ZNF160,
SNORA48, NBPF1, TSR1, TRMT2B, EIF4A1, SLC35E1, NPIPB4, ACTB, MTFR1, SNORD10, CFDP1, NBPF12, CHTOP, MCM4, HSPD1, ZNF451, RNFT1, PRP4K, RNF125, HNRNPA1, SRSF5, TBC1D3P1-DHX40P1, HNRNPF, SNORA67, SRSF1,
SLC16A3, LRRC37A3, AK2, GUSBP9, PSMB2, GTF2H3, GANAB, TSN, SPDYE2, TMED2, BTK, ZNF264, XRCC2, RNF146

Up in HL60 cells (21):
- APP (amyloid beta precursor protein)
- ATF5 (activating transcription factor 5)
- DDX17 (DEAD-box helicase 17)
- GGA3 (golgi associated, gamma adaptin ear containing, ARF binding protein 3)
- KAT6B (lysine acetyltransferase 6B)
- NPM3 (nucleophosmin/nucleoplasmin 3)
- PPP3R1 (protein phosphatase 3 regulatory subunit B, alpha)
- RBM5 (RNA binding motif protein 5)
- SEC23IP (SEC23 interacting protein)
- SECISBP2L (SECIS binding protein 2 like)
- SF3A2 (splicing factor 3a subunit 2)
- SLC35E2A (solute carrier family 35 member E2A (pseudogene))
- SLC4A7 (solute carrier family 4 member 7)
- SMARCC1 (SWI/SNF related BAF chromatin remodeling complex subunit C1)
- SPEN (spen family transcriptional repressor)
- SPIN1 (spindlin 1)
- TBL1X (transducin beta like 1 X-linked)
- TGOLN2 (trans-golgi network protein 2)
- THOC2 (THO complex subunit 2)
- YWHAB (tyrosine 3-monooxygenase/tryptophan 5-monooxygenase activation protein beta)
- ZNF124 (zinc finger protein 124)

Up in PC3 cells (1):
LINC00273
